Organism: Homo sapiens
Source: Harmonizome dataset Tahoe Therapeutics Tahoe 100M Perturbation Atlas
Set type: drug perturbation
Association: gene-drug perturbation associations by differential expression of gene following drug perturbation
Measurement: gene expression by RNA-seq

Increased expression (100):
- TIMP3 (TIMP metallopeptidase inhibitor 3)
- CD44 (CD44 molecule (IN blood group))
- MSN (moesin)
- LDHA (lactate dehydrogenase A)
- NDRG1 (N-myc downstream regulated 1)
- PODXL (podocalyxin like)
- KCNK1 (potassium two pore domain channel subfamily K member 1)
- CALB1 (calbindin 1)
- B2M (beta-2-microglobulin)
- FTH1 (ferritin heavy chain 1)
- VEGFA (vascular endothelial growth factor A)
- PLEC (plectin)
- ERO1A (endoplasmic reticulum oxidoreductase 1 alpha)
- ENO1 (enolase 1)
- HSPG2 (heparan sulfate proteoglycan 2)
- LMO7 (LIM domain 7)
- DOK5 (docking protein 5)
- MKI67 (marker of proliferation Ki-67)
- NCOR2 (nuclear receptor corepressor 2)
- TPM3 (tropomyosin 3)
- SLC35F3 (solute carrier family 35 member F3)
- PCDH1 (protocadherin 1)
- P4HA1 (prolyl 4-hydroxylase subunit alpha 1)
- ETS2 (ETS proto-oncogene 2, transcription factor)
- STC1 (stanniocalcin 1)
- ITGA2 (integrin subunit alpha 2)
- POTEF (POTE ankyrin domain family member F)
- ITGA6 (integrin subunit alpha 6)
- HLA-B (major histocompatibility complex, class I, B)
- IGF2 (insulin like growth factor 2)
- SULF2 (sulfatase 2)
- HSP90AA1 (heat shock protein 90 alpha family class A member 1)
- SLK (STE20 like kinase)
- SWAP70 (switching B cell complex subunit SWAP70)
- DPYSL2 (dihydropyrimidinase like 2)
- EHBP1L1 (EH domain binding protein 1 like 1)
- MACF1 (microtubule actin crosslinking factor 1)
- RPS3 (ribosomal protein S3)
- FN1 (fibronectin 1)
- B4GALT5 (beta-1,4-galactosyltransferase 5)
- CLU (clusterin)
- KTN1 (kinectin 1)
- AHNAK2 (AHNAK nucleoprotein 2)
- LRRFIP1 (LRR binding FLII interacting protein 1)
- SET (SET nuclear proto-oncogene)
- ZFP36L1 (ZFP36 like 1 zinc finger CCCH-type)
- FAM107B (family with sequence similarity 107 member B)
- APP (amyloid beta precursor protein)
- ANGPTL4 (angiopoietin like 4)
- EMP1 (epithelial membrane protein 1)
- TXNIP (thioredoxin interacting protein)
- TUBB4B (tubulin beta 4B class IVb)
- IFIT2 (interferon induced protein with tetratricopeptide repeats 2)
- KIAA1671 (KIAA1671)
- IFIT3 (interferon induced protein with tetratricopeptide repeats 3)
- PTP4A2 (protein tyrosine phosphatase 4A2)
- TGM2 (transglutaminase 2)
- LOXL2 (lysyl oxidase like 2)
- PPDPF (pancreatic progenitor cell differentiation and proliferation factor)
- MYO10 (myosin X)
- PRRC2C (proline rich coiled-coil 2C)
- SRRM2 (serine/arginine repetitive matrix 2)
- SPINK5 (serine peptidase inhibitor Kazal type 5)
- THOC2 (THO complex subunit 2)
- ZMIZ1 (zinc finger MIZ-type containing 1)
- APLP2 (amyloid beta precursor like protein 2)
- NFATC2 (nuclear factor of activated T cells 2)
- SERPINE2 (serpin family E member 2)
- TMSB4X (thymosin beta 4 X-linked)
- ECE1 (endothelin converting enzyme 1)
- BNIP3L (BCL2 interacting protein 3 like)
- SEPTIN9 (septin 9)
- CYB5R3 (cytochrome b5 reductase 3)
- ABLIM3 (actin binding LIM protein family member 3)
- TPR (translocated promoter region, nuclear basket protein)
- ATP2B1 (ATPase plasma membrane Ca2+ transporting 1)
- SNX9 (sorting nexin 9)
- MYH9 (myosin heavy chain 9)
- DIAPH1 (diaphanous related formin 1)
- EZR (ezrin)
- LAMA5 (laminin subunit alpha 5)
- MT1E (metallothionein 1E)
- HSD17B2 (hydroxysteroid 17-beta dehydrogenase 2)
- RPLP0 (ribosomal protein lateral stalk subunit P0)
- ST3GAL6 (ST3 beta-galactoside alpha-2,3-sialyltransferase 6)
- CSTB (cystatin B)
- DUSP4 (dual specificity phosphatase 4)
- IGFBP4 (insulin like growth factor binding protein 4)
- ATP1B1 (ATPase Na+/K+ transporting subunit beta 1)
- JAK2 (Janus kinase 2)
- CSNK1E (casein kinase 1 epsilon)
- DSTN (destrin, actin depolymerizing factor)
- ANKRD28 (ankyrin repeat domain 28)
- KPNB1 (karyopherin subunit beta 1)
- RPS6 (ribosomal protein S6)
- SFTPA2 (surfactant protein A2)
- FTL (ferritin light chain)
- OPTN (optineurin)
- KMT2C (lysine methyltransferase 2C)
- SRRM1 (serine and arginine repetitive matrix 1)

Decreased expression (100):
HERC4, MTSS1, IL1RAPL1, INTS6, AHNAK, HSPA5, ASPH, HSP90B1, TRIO, CD55, PSD3, PRELID2, PHLDB2, FNDC3B, DPYD, ADAMTS16, TMSB10, PALLD, HNRNPA2B1, COG6, HMGA2, EXT1, ZCCHC7, MECOM, ARFGEF2,
IMMP2L, ASCC3, DDX60L, THSD4, RAP1B, EXOC6B, RIGI, NRIP1, CANX, DGKH, UBE2H, VCL, CDK13, KLF12, SLC25A37, CLINT1, ANO1, FNDC3A, TRA2A, PRSS23, SOX5, MBD5, ANKRD10, N4BP2L2, SBF2,
CAMSAP2, SULF1, AP3B1, TM9SF3, PDE4D, SLCO1B3-SLCO1B7, MBOAT2, SEMA5A, SEC24D, ATXN1, COPB1, DDAH1, KRT17, RPL11, GRB10, NSMCE2, PDLIM5, HM13, DYNLRB1, RBM39, RPLP2, PLCE1, HDAC9, CDC42BPA, BIRC6,
COPB2, RCOR1, METTL15, SND1, ETS1, KDM3A, MBNL2, PAIP2, KCNMA1, COG5, RPLP1, NF1, DENND1A, CSTF3, EIF2AK3, DDX60, ALDH3A1, DHFR, TAS2R14, ZRANB2, CCNH, ZSWIM6, GAPDH, TOP1, RPS21

Gene set: Adenosine_Hs 766T
Adenosine perturbation in Hs 766T cell line (Tahoe Therapeutics)
